Organism: Homo sapiens
Source: Enrichr library Diabetes Perturbations GEO 2022
Set type: genes differentially expressed in disease samples or models against controls
Resource: https://appyters.maayanlab.cloud/#/Gene_Expression_T2D_Signatures

Up-regulated or higher (159):
ABCB11, ADAM2, ADAM33, AFP, ANGPTL3, ANKRD36, ANKRD53, ARG1, ARHGAP8, BDNF, BLK, C1QTNF2, C1QTNF7, C7, CACNG6, CC2D2B, CCDC188, CCDC87, CCL3, CD36, CD40, CENPN, CERS3, CFAP126, CHAT,
CHST15, CIDEA, CLDN11, CLRN3, CNN1, COL5A2, CXCL1, CXCL16, DACT2, DNAAF19, DNAJC24, DNALI1, DRC5, DSC2, DSPP, EFCAB11, EFNA4, ELF4, ENAM, EPOR, EVC, F13A1, F2RL2, FBLN1, FBXO27,
FBXO47, FERMT1, FMO3, FSIP2, GALNT6, GDF3, GNRH1, GRM4, HAVCR1, HCRTR2, HOXB6, HSPA1L, HYAL4, IFITM3, IGFBPL1, IL33, IP6K3, KLHL1, KLK14, KLRG1, LCTL, LHX1, LIPH, LMO2, LPXN,
LRRC52, LRRC69, LRRC9, MAGEB18, MAL, MANSC1, MAPK13, MARVELD2, MEI1, MEIOC, MGAM, MNS1, MOG, MYL4, MYOCD, MYOM3, NCCRP1, NFAM1, NFE2, NMS, NPY4R, NR1I3, NSMCE1, PADI6, PAH,
PCDHGA2, PDPN, PF4, PGAM2, PIK3AP1, PKMYT1, PLVAP, PMAIP1, PMS1, PPP1R42, PPP3R2, PRLHR, PROS1, PRPS2, PTPN6, RAG2, RASGRP3, RASIP1, RGS18, RSPH1, S1PR4, SAMD3, SCARA3, SCARF2, SCNN1A,
SERPINH1, SLC13A3, SLC17A2, SLC17A4, SLC17A7, SLC37A1, SLC4A11, SLC52A3, SLC5A11, SMIM11, SPIB, SPMIP8, STAG3, STX19, TBX3, TEKT3, TEX15, THBS2, TLR3, TMEM120B, TMEM144, TOMT, TSNAXIP1, TTPA, UCN3,
UMOD, UPK3A, VAMP5, VRK2, WDR27, WNT3, WNT8B, XDH, ZC2HC1B

Gene list: GSE136396 ColdInsensitive Mm Hypothalamus
Study: GSE136396
